# Elagolix sodium_Hs 766T

Organism: Homo sapiens
Source: Harmonizome dataset Tahoe Therapeutics Tahoe 100M Perturbation Atlas
Set type: drug perturbation
Association: gene-drug perturbation associations by differential expression of gene following drug perturbation
Measurement: gene expression by RNA-seq

Elagolix sodium perturbation in Hs 766T cell line (Tahoe Therapeutics)

Increased expression (100):
TIMP3, MTSS1, FTH1, ABI3BP, PODXL, TGM2, RAI14, LAMC2, HLA-E, KCNK1, B2M, ERO1A, ALCAM, KCNMA1, IGF2, SRRM2, INTS6, SERPINE2, NCOR2, SERPINE1, MT1E, LAMB3, HERC4, EGFR, DOK5,
MSN, BNIP3L, WARS1, RPS8, SLC35F3, PLEC, GRB10, HMGA2, MUC5AC, IFIT2, FTL, CD9, FUT8, ANO1, PCDH1, EIF2S2, N4BP2L2, IFI44L, PPDPF, PTP4A2, RPL37A, ST3GAL6, SQSTM1, PTPRJ, PTPRB,
TRIM56, ITGB8, NAV2, PRSS23, IGFBP6, MRPS6, VEGFA, ATP2B4, CORO2A, RPS27, ZMIZ1, SULF2, IFIT3, EIF4G3, SLC6A6, RNF213, EFHD2, ZCCHC7, ECE1, SLC39A11, TTC28, TPM4, HERPUD1, NTSR1, PTPN1,
PDE2A, PLEKHM1, SOX5, ABHD17C, CEP250, WDFY2, ZMYND8, SRRM1, SOD2, ITGB3, ATP9A, BACE2, GBP2, IGFBP3, ZNF185, ZKSCAN1, MEGF6, KIAA1671, SPIRE1, RPL37, EGLN3, NUPR1, B4GALT1, TBC1D22A, PPARG

Decreased expression (100):
MYOF TRIO FLNB FOXO1 CD55 GAPDH PRELID2 MBNL1 RBM39 RPS21 SULF1 CAV1 CD44 GPRC5A TMSB10 IL1RAPL1 ITGA6 ANKRD33B ASPH NAMPT ENO1 ERC2 NRG1 KLF5 ATP1B1
LMO7 VCL MBNL2 EMP1 NEK7 SMAD3 KRT17 GNAS ESYT2 ARL6IP1 RICTOR FOXP1 TOP2A AHNAK HSP90B1 TPT1 ARHGAP29 ALDH3A1 CANX CRIM1 TMSB4X HNRNPA2B1 HSD17B2 AOPEP CTNND1
ANLN EIF4G2 NAP1L1 EZR ANXA1 PGK1 OGA AP3B1 ITCH H1-0 ZC3HAV1 NR3C1 LDHA ANXA2 LMNA HSPA5 NUCKS1 NPM1 LRRFIP1 DOCK5 RIN2 MARCHF6 SLC38A2 CUL4B FLNA
HP1BP3 ITGBL1 TXNRD1 KMT2E CTNNA1 YBX3 MYO10 GNB1 DPYD PLAT ITGA2 OSMR ACTN4 DCBLD2 ATP1B3 DIAPH3 CENPF FNIP1 PHLDB2 ARFGEF2 GNAQ EHF MACF1 QKI ATRX
